Organism: Homo sapiens
Source: Harmonizome dataset NIBR DRUG-seq U2OS MoA Box Gene Expression Profiles
Set type: drug perturbation
Association: gene-drug perturbation associations by differential expression of gene following drug perturbation
Measurement: gene expression by RNA-seq

Increased expression (32):
- SNRPD2 (small nuclear ribonucleoprotein D2 polypeptide)
- RPL23 (ribosomal protein L23)
- RPL35 (ribosomal protein L35)
- CDC20 (cell division cycle 20)
- LGALS1 (galectin 1)
- NDUFB11 (NADH:ubiquinone oxidoreductase subunit B11)
- COX4I1 (cytochrome c oxidase subunit 4I1)
- RPL19 (ribosomal protein L19)
- S100A9 (S100 calcium binding protein A9)
- RNF181 (ring finger protein 181)
- RPL15 (ribosomal protein L15)
- NDUFA11 (NADH:ubiquinone oxidoreductase subunit A11)
- RPL31 (ribosomal protein L31)
- FAU (FAU ubiquitin like and ribosomal protein S30 fusion)
- S100A11 (S100 calcium binding protein A11)
- PSMB3 (proteasome 20S subunit beta 3)
- GSTP1 (glutathione S-transferase pi 1)
- RPL8 (ribosomal protein L8)
- ATP5F1A (ATP synthase F1 subunit alpha)
- RPL28 (ribosomal protein L28)
- UQCR10 (ubiquinol-cytochrome c reductase, complex III subunit X)
- MYL12B (myosin light chain 12B)
- TMEM258 (transmembrane protein 258)
- ANXA2 (annexin A2)
- S100A6 (S100 calcium binding protein A6)
- TUBA1B (tubulin alpha 1b)
- SERP1 (stress associated endoplasmic reticulum protein 1)
- PTTG1 (PTTG1 regulator of sister chromatid separation, securin)
- RPS15A (ribosomal protein S15a)
- TUBA1A (tubulin alpha 1a)
- RPS9 (ribosomal protein S9)
- PSMB7 (proteasome 20S subunit beta 7)

Decreased expression (2):
LDHD CEBPB

Set: AF-76-AY17_0.01uM
Dose=0.01uM, (1S,3aS,3bS,5aR,9aR,9bS,11aS)-N-(2-cyanopropan-2-yl)-9a,11a-dimethyl-7-oxo-1,2,3,3a,3b,4,5,5a,6,9b,10,11-dodecahydroindeno[5,4-f]quinoline-1-carboxamide, Steroid 5alpha-Reductase Inhibitors targeting SRD5A1, SRD5A2 (Novartis, 9821402)
Link: https://pubchem.ncbi.nlm.nih.gov/compound/9821402
